# NR2F6 knockdown 96h PC3

Organism: Homo sapiens
Source: Enrichr library L1000 Kinase and GPCR Perturbations
Set type: genes differentially expressed after knockdown, knockout, mutation or overexpression of the named gene
Resource: https://clue.io/

Up-regulated or higher (300):
ABCB8 ABCG4 ABTB2 ACHE ACR ACTG1 ADAM30 ADPRH AFG3L2 AKAP3 ALDOA ALOXE3 ANGPT4 ANKRD12 AP5Z1 APOBEC2 ARFGAP1 ARFGEF2 ATG4B ATP6V0A2 ATP6V0B ATP6V1D ATXN8OS AVP BAIAP2L2
BMP1 BMP8A BRAP CABP2 CACNB1 CAPN11 CAT CAV3 CCAR2 CCT8L2 CDC5L CDH15 CDKN2A-AS1 CDX2 CDX4 CEACAM4 CEP164 CHRNA4 CHRND CHRNE CLDN11 CLDN14 CLTCL1 CNDP2 CNOT2
CNOT4 CNTN5 COQ8B CPEB3 CPNE6 CTAGE1 CTIF CYP2A7P1 DAZL DDX27 DKFZP434C153 DLK2 DRD4 DRICH1 EEF1G ENTREP2 EPHA5 EPM2A ERICH1 ERN1 ESRRB FABP5 FAM153A FAM204A FAM66D
FBXL18 FBXW10B FDPS FETUB FKBP3 FKRP FLJ13224 FOXE1 FOXN1 FSCN2 GAB1 GABRQ GAL3ST4 GALR2 GARNL3 GBX1 GDAP2 GDF11 GIN1 GJA3 GLE1 GLRA1 GLRX3 GPLD1 GPR25
GPT GRIN2B GRK1 GRM5 GUCY1A2 GUCY2D H2AC16 H4C8 HCN4 HCRTR1 HCRTR2 HES2 HHLA1 HMGCS1 HNF4A HOXA10 HOXA6 HOXB1 HSD17B10 HSPA12A HTR1A HUNK ICOSLG IDI1 IDI2-AS1
IFNA10 IGHG1 IL36G IL36RN IRGC ITGB1 KCNA10 KCNAB2 KCNC3 KCNK13 KCNK7 KDM8 KIAA1654 KIF17 KIF25 KIF3C KMT2D KRT37 KRT84 L3MBTL1 LBX1 LDB3 LDLR LHX5 LILRP2
LINC01565 LLPH LMAN1L LOC79999 LRRC32 LRTM1 LTC4S LY6G6E MAGEB3 MAP3K9 MARS1 MASP1 MBL1P MCF2 MICALL1 MIP MOCS3 MOS MT2A MTF1 MTNAP1 MUC3A MVD MVK MYBPH
MYF5 MYL3 MYOZ1 NCLN NCOR2 NCR2 NDOR1 NECTIN1 NEU2 NEU3 NEURL1 NEUROG3 NOD1 NPHP4 NPPC NPR2 NPY4R NSDHL OBSCN OMP OPRD1 OR52A1 OXCT2 OXT PANK3
PAPPA2 PARK7 PCDHA5 PCDHGA11 PDE6B PFKFB2 PIAS4 PKD2L2 PKDREJ PKNOX2 PLA2G15 PLEKHM1 POM121L2 PPARD PPBPP2 PPIEL PPP1R37 PPP2R5E PRDM11 PRDM5 PRKCG PRO2964 PRR34 PRRG3 PSG1
PSG2 PSG3 PSG6 PSG7 PTGDR2 PTPN21 PVT1 RAI1 RALY RERE RFX1 RPL14 RPL22 RPL5 RPL7 RPS28 RUSC2 S1PR2 SAA3P SATB1 SCAND2P SCN4A SCNN1D SGCD SH2D3C
SLC12A3 SLC13A4 SLC22A13 SLC24A2 SLC38A12 SLC8A1 SMG6 SNTG2 SNX6 SOS2 SPATA6L SPMAP2 SRF SSTR3 STARD5 STK11 STRN TACR3 TAF6L TARS1 TBX4 TBX5 TBXA2R TLX1 TMEM115
TP73 TREX2 TRHR TRMO TRPC2 TRPV5 TSKS TTC21B TUBA1B UBR4 UBTD1 UCP1 UNC5C USP36 VWA7 WAPL WBP4 WNT6 YTHDC1 YWHAH-AS1 ZFTRAF1 ZKSCAN5 ZNF518A ZNF770 ZPR1P1

Down-regulated or lower (299):
ACAP2, ACD, ADAM20, ADAMTS8, ADCYAP1R1, ADRB1, AGK, ALDOAP2, AMELX, AMELY, ANKRD36BP2, AP4E1, ARL4D, ASB4, ASIC1, ATP5MC2, ATXN3L, BABAM1, BAG3, BCAT2, BCO1, BRD7P3, BTNL2, C10orf95, C2CD2L,
C3orf36, CACNA1B, CASS4, CBL, CCDC144A, CCKAR, CD58, CD6, CDCA4, CDY1, CFAP68, CHRM2, CHRNB4, CIAPIN1, CINP, CLCN1, CPAP, CRHR1, CRX, CRYBA4, CSNK1G1, CST5, CTAGE9, CXCR5, CYP2U1,
DAB1, DAG1, DAGLA, DCLK2, DDO, DDR1-DT, DDX10, DELE1, DGCR11, DHPS, DHX34, DOLPP1, DTNB, DUSP21, EDA, EEF1A1, EFCAB11, EIF2B5, EPB41, ERCC3, EXOC6B, FAM182B, FAM76A, FANCA, FANCI,
FBXO22, FBXO4, FGD1, FLJ21369, GJB4, GNAT1, GNPDA1, GP5, GPR12, GPR50, GRM8, GSTK1, GTPBP1, HDAC6, HEXA-AS1, HFE, HGC6.3, HIF3A, HNRNPA3P1, HOXA2, HOXB5, HOXB6, HOXB8, HTR6, HTR7P1,
IARS2, IBTK, ID2B, IFNA5, IL17A, IL9, IMPG2, KATNB1, KCNG1, KCNH1, KCNJ5, KIAA0509, KIR2DS3, KLF8, KLHL22, KLHL35, LAG3, LDAH, LINC00474, LINC00588, LINC01558, LOC100131298, LOC100131532, LOC100272228, LOC100287483,
LOC100507164, LOC155060, LOC1720, LOC51145, LOC57399, LOC644450, LONRF3, LRRC75B, LZTS1, MAGEC3, MAP2K5, MAU2, MGC13053, MIA2, MKRN3, MSH4, MTSS2, MYO9B, N4BP2L1, NAG18, NCAPG2, NEUROG2, NFYC, NOL12, NOSIP,
NPFFR1, NPVF, NPY6RP, NR2F6, NRF1, NRG2, NUDT7, NUP85, OCEL1, OPRM1, OR10C1, OR11A1, OR12D2, OR1A1, OR2J2, OR7C1, OR7E87P, ORC3, PACC1, PAPOLG, PARP16, PARP2, PAXIP1, PBOV1, PCDHA3,
PCDHA6, PCDHA9, PCDHB11, PCDHGB6, PCIF1, PCNX2, PCYT1A, PDC, PDE12, PDE6C, PDS5A, PHC3, PHF8, PIK3R4, PIK3R5, PKLR, PLA2G2F, POLA2, POLDIP3, POLE2, POLR2A, POLR2I, PPIAL4A, PPP4R2, PRAMEF11,
PRKAA2, PRLR, PSG11, PSMD2, QPCTL, QSER1, RACGAP1, RASGRF1, RBBP9, RC3H2, RFX3, RFXAP, RGR, RGS7, RHEB, RHPN1-AS1, RNF14, RORB, RPL24, RPL3, RPLP0, RPS18, RREB1, RS1, RXFP3,
SAGE1, SCIN, SH2D2A, SHPK, SIRPG, SIRT4, SLC19A4P, SLC39A2, SLC4A10, SLC68A1, SLC9A3, SLC9A7, SMIM2, SOCS3, SOX14, SP140, SP3P, SPACA1, SPATA31C2, SPG21, SSBP1, SUMO2, SUN2, SYN3, SYP,
TAB1, TACR1, TACR2, TAF1, TBL1Y, TBX21, TDRKH, TIGD6, TMC7, TMCO1, TMEM212, TNFRSF4, TNK1, TNK2, TNPO3, TP53TG5, TREX1, TRPC5, TRPC7, TSPY1, TUB, TUBGCP3, UBAC1, UBC, UMPS,
UNC45A, UNC93A, USH2A, USP21, USP22, USP27X, USP49, XIAP, ZBTB33, ZCCHC4, ZFX, ZKSCAN3, ZNF154, ZNF157, ZNF207, ZNF221, ZNF223, ZNF286A, ZNF345, ZNF384, ZNF41, ZNF549, ZNF682, ZNF839
